Gene list: Darinaparsin_NCI-H23
Species: Homo sapiens
Database: Harmonizome dataset Tahoe Therapeutics Tahoe 100M Perturbation Atlas
Description: Darinaparsin perturbation in NCI-H23 cell line (Tahoe Therapeutics)
Set type: drug perturbation
Association: gene-drug perturbation associations by differential expression of gene following drug perturbation
Measurement: gene expression by RNA-seq

Increased expression (100):
- HSP90AB1 (heat shock protein 90 alpha family class B member 1)
- HERC4 (HECT and RLD domain containing E3 ubiquitin protein ligase 4)
- SYNE2 (spectrin repeat containing nuclear envelope protein 2)
- TPM3 (tropomyosin 3)
- ELL2 (elongation factor for RNA polymerase II 2)
- MYH9 (myosin heavy chain 9)
- NAP1L1 (nucleosome assembly protein 1 like 1)
- PDE4D (phosphodiesterase 4D)
- HNRNPA1 (heterogeneous nuclear ribonucleoprotein A1)
- HIVEP2 (HIVEP zinc finger 2)
- PRKDC (protein kinase, DNA-activated, catalytic subunit)
- NPM1 (nucleophosmin 1)
- UBR4 (ubiquitin protein ligase E3 component n-recognin 4)
- PDLIM5 (PDZ and LIM domain 5)
- SFPQ (splicing factor proline and glutamine rich)
- HNRNPA2B1 (heterogeneous nuclear ribonucleoprotein A2/B1)
- HNRNPH1 (heterogeneous nuclear ribonucleoprotein H1)
- HOMER1 (homer scaffold protein 1)
- KPNA4 (karyopherin subunit alpha 4)
- CHD4 (chromodomain helicase DNA binding protein 4)
- RAD51B (RAD51 paralog B)
- NR4A3 (nuclear receptor subfamily 4 group A member 3)
- VCL (vinculin)
- SPAG9 (sperm associated antigen 9)
- LUC7L3 (LUC7 like 3 pre-mRNA splicing factor)
- NR4A2 (nuclear receptor subfamily 4 group A member 2)
- CSGALNACT1 (chondroitin sulfate N-acetylgalactosaminyltransferase 1)
- TXNRD1 (thioredoxin reductase 1)
- JMJD1C (jumonji domain containing 1C)
- AKAP12 (A-kinase anchoring protein 12)
- YES1 (YES proto-oncogene 1, Src family tyrosine kinase)
- KLF6 (KLF transcription factor 6)
- SMURF2 (SMAD specific E3 ubiquitin protein ligase 2)
- DOCK5 (dedicator of cytokinesis 5)
- DDX5 (DEAD-box helicase 5)
- NCAPG2 (non-SMC condensin II complex subunit G2)
- IER2 (immediate early response 2)
- SEMA3C (semaphorin 3C)
- RIMS2 (regulating synaptic membrane exocytosis 2)
- ASPH (aspartate beta-hydroxylase)
- REL (REL proto-oncogene, NF-kB subunit)
- DUSP16 (dual specificity phosphatase 16)
- ZFC3H1 (zinc finger C3H1-type containing)
- CAPRIN2 (caprin family member 2)
- MAP3K20 (mitogen-activated protein kinase kinase kinase 20)
- MMP12 (matrix metallopeptidase 12)
- SET (SET nuclear proto-oncogene)
- PPP1R15A (protein phosphatase 1 regulatory subunit 15A)
- ZSWIM6 (zinc finger SWIM-type containing 6)
- CALD1 (caldesmon 1)
- LOC102724023 (glutamine amidotransferase class 1 domain containing 3B)
- PLEC (plectin)
- XRCC5 (X-ray repair cross complementing 5)
- KLF7 (KLF transcription factor 7)
- SNRNP200 (small nuclear ribonucleoprotein U5 subunit 200)
- SUPT6H (SPT6 homolog, histone chaperone and transcription elongation factor)
- SRSF5 (serine and arginine rich splicing factor 5)
- NASP (nuclear autoantigenic sperm protein)
- DST (dystonin)
- PPM1L (protein phosphatase, Mg2+/Mn2+ dependent 1L)
- NRG1 (neuregulin 1)
- STC1 (stanniocalcin 1)
- SON (SON DNA and RNA binding protein)
- UBR5 (ubiquitin protein ligase E3 component n-recognin 5)
- EIF4A1 (eukaryotic translation initiation factor 4A1)
- TRIO (trio Rho guanine nucleotide exchange factor)
- MARCHF4 (membrane associated ring-CH-type finger 4)
- BIRC2 (baculoviral IAP repeat containing 2)
- PABPN1 (poly(A) binding protein nuclear 1)
- TNIP1 (TNFAIP3 interacting protein 1)
- DYNC1H1 (dynein cytoplasmic 1 heavy chain 1)
- TCIM (transcriptional and immune response regulator)
- DDX39B (DExD-box helicase 39B)
- R3HDM2 (R3H domain containing 2)
- AKAP13 (A-kinase anchoring protein 13)
- NSUN6 (NOP2/Sun RNA methyltransferase 6)
- TNFAIP3 (TNF alpha induced protein 3)
- IGF2BP3 (insulin like growth factor 2 mRNA binding protein 3)
- SAFB (scaffold attachment factor B)
- RBM28 (RNA binding motif protein 28)
- TPM2 (tropomyosin 2)
- TIPARP (TCDD inducible poly(ADP-ribose) polymerase)
- CTTN (cortactin)
- MYO10 (myosin X)
- SYAP1 (synapse associated protein 1)
- HNRNPM (heterogeneous nuclear ribonucleoprotein M)
- FANCI (FA complementation group I)
- PTGES3 (prostaglandin E synthase 3)
- NEDD4L (NEDD4 like E3 ubiquitin protein ligase)
- KLF10 (KLF transcription factor 10)
- CLIP1 (CAP-Gly domain containing linker protein 1)
- CSNK1A1 (casein kinase 1 alpha 1)
- DIAPH1 (diaphanous related formin 1)
- MYPN (myopalladin)
- FLNA (filamin A)
- IQCJ-SCHIP1 (IQCJ-SCHIP1 readthrough)
- NUMA1 (nuclear mitotic apparatus protein 1)
- DNAJC5 (DnaJ heat shock protein family (Hsp40) member C5)
- SAP30BP (SAP30 binding protein)
- RRM2 (ribonucleotide reductase regulatory subunit M2)

Decreased expression (100):
GAPDH, EGR1, TMSB10, VIM, RPL35A, IMMP2L, ERO1A, RPS8, RPLP1, RPL37, RPS6, OSMR, POTEF, RPS27, RPS15, RPL12, TAS2R14, YBX1, RPL23, PTMA, RPLP0, MTHFD1L, RPL5, RPL19, RPL38,
FTH1, SHANK2, RPL34, PYGL, SLC2A3, FTL, RPS21, TM4SF1, KCNMA1, PFN1, RPS29, TOP2A, HSP90B1, TAPBP, PTP4A2, S100A10, RPL37A, ZBTB20, POLR2A, RPL32, RPLP2, AFF3, NUFIP2, KTN1, RPL31,
MDGA2, RICTOR, HSPA5, LOC112694756, ENO1, RPS13, RPL8, ATXN1, RPL28, RPL9, EEF2, RACK1, RPS10, ASH1L, MBD5, PRKCE, RPS19, RPL35, GNB1, MKI67, EEF1G, TAX1BP1, SEPTIN7, TFDP2, PRRC2B,
SUPT3H, PRH1, RPL11, RPS14, EIF1, PKM, RPS16, PHLDA1, PFKP, MCL1, TANC2, RPS23, TAOK1, EGFR, PRKRIP1, RPL27, RPL26, TLK1, EEF1A1, SHC1, PDIA3, P4HB, RPS25, RTN4, HLA-B
